Organism: Homo sapiens
Source: Harmonizome dataset NIBR DRUG-seq U2OS MoA Box Gene Expression Profiles (part 2 of 2)
Set type: drug perturbation
Association: gene-drug perturbation associations by differential expression of gene following drug perturbation
Measurement: gene expression by RNA-seq

Decreased expression, continued:
LSM4 ARHGEF25 TOM1 MGMT TMEM222 KIF20A DEF8 UBA1 EHD2 NLRX1 SF3B3 HRAS POLR3H STEAP3 MPRIP PSRC1 CTDSPL LSM10 EDEM2 JMJD4 PAXX GAS2L1 RFT1 PINK1 ASMTL
SEMA7A PRPF19 ERBB2 CD2BP2 CIB1 DPF2 UBE2L3 RPS28 DAPK3 SALL2 WDR46 PCIF1 SLC12A7 PRDX1 TIMM29 PNKP LOC112694756 C8orf82 RPUSD2 EFNA1 MELK RPUSD3 OLFML3 DCTN2 C19orf53
ANAPC5 TP53I11 MICOS13 UNC13D VPS51 UMPS ZW10 ST3GAL2 TELO2 TGFB1I1 HRCT1 TTC23 C1orf122 NT5DC2 SCAMP3 STK11 APOBEC3B MECR STOML1 NME3 EVL UCP2 RAP2B C19orf25 MRPL49
HAX1 CPNE1 SRSF4 FOSL2 DNAJC1 HAGHL RPS27 SLC52A2 SLPI SIRT2 NDUFV1 PDLIM4 POLRMT TSPO PLXNA3 IDH2 DYNLL2 ACOD1 SYDE1 SPEG YPEL1 ANKZF1 TMUB1 FHOD1 THTPA
DALRD3 DLGAP5 CYTH3 NR2C2AP DSN1 TMEM250 MED22 SS18 ARFIP2 RNF34 ZNF740 RABL6 OAZ1 TRIM27 TNRC18 IDH3B MYDGF SLC25A26 MSTO1 CCNJL SNW1 PSMD3 NOC4L TESK1 VKORC1
ANKS3 VPS4A GRN REPIN1 GPRC5A AURKAIP1 TNNT2 GNB1L NSDHL EFTUD2 CDIP1 DNLZ R3HCC1 RNASE12 NDUFS7 SIVA1 UCK2 P3H1 SPATA2L HIGD2A DEXI CASTOR1 NENF ALAD TRPV4
RAPGEF1 ESPL1 SPACA6 DCTPP1 EGFLAM FUS CSTF2T IP6K1 RNASEH1 GTPBP6 TBC1D25 TMEM37 PLEKHO2 CNN1 HDAC11 NOB1 RTCB MID1IP1 THG1L ENKD1 MRPL36 ANXA11 RNASEH2C DAXX DCXR
C8orf58 TRMU CHMP1A KCTD20 ZCCHC3 HAPLN3 AGTRAP PPP6R2 MBLAC1 SOX12 GNA11 PKM ADD1 CKAP5 WDR82 MRPL54 MRPL55 DGCR8 CDCA3 DHX40 DNAJC11 RAB24 EXOSC4 DCP1B TSR3
SKA1 PLK1 LGALS1 B3GAT3 CCDC137 NR1H2 KDM1A PPP1R8 DPP3 POFUT1 PPP6R1 VGLL4 RAB15 TNPO2 SLC29A4 SHFL TSSC4 RGMA NCS1 PPP1R26 MAN1C1 CKAP4 IP6K2 MRM2 CYREN
NIT1 SLC66A1 NEK6 TPX2 CCNE1 PINX1 TUBGCP2 RNF220 LHPP HDAC3 DEAF1 CPSF1 SMIM29 EIF5AL1 EHD4 ENDOG MEA1 RCE1 PPOX IFFO2 CTXN1 RBP1 TRIM28 NDUFA9 PRCC
KCNJ3 NUDT16L1 ZDHHC24 POLE LONP2 RPL22L1 GLIS2 MVK ECSIT ADCK5 FANCA ARSI BCL2L12 MRTFA NTMT1 FAM229A LAS1L APEH GPN2 KCNMA1 FITM2 CLUH WDR13 GNB2 LRRC20
RTF2 FN3KRP ING4 INTS4 ERGIC3 KAT8 TPRA1 DMAC2 COQ9 PPP1R37 FOXP1 RECQL5 DHX37 SDSL ABHD4 PCNX4 HMX2 INTS14 PCSK7 RBM5 FPGS CSNK1E SRRD POLR2I MEAK7
MAP4K4 RBM38 TTLL12 CERCAM CEP250 HPS6 SCARA3 PCED1A ACADVL DDX24 POLR2J SUOX KRT81 PALM3 FASTK ELFN2 SIN3A METTL26 ZCCHC17 SDC3 GPAT4 SMARCD2 DRC10 ZNFX1 PROC
TSKU MTHFD1 SYCE1L PUSL1 SHC1 SNN NADSYN1 LRP10 EHBP1L1 PLEKHG2 ADORA1 SNAPC2 NCK2 MTCH1 OBSL1 CREB3L1 EPOR ZBTB48 TAF6 FIS1 STRADA RUNX2 SPATA33 RUVBL1 IMPA2
NAGK CCDC28B POLDIP3 SPSB3 RCAN3 FBXW2 FXYD5 MAPK14 HOXC11 VPS16 INAFM1 HNRNPAB APEX1 CCND3 EIF3I SMPD1 PCBD1 PACS2 TMEM132A RPS9 CCDC80 CSK RTN4R NDUFA13 WRAP73
NDUFB7 RPS6KA1 PDCD7 SLC6A4 HJURP ZNF609 RRP7A TRADD NDST1 TBC1D13 IGBP1 SENP3 TSR1 PRAG1 DBNL F2R PIKFYVE ITGA5 POLD1 ARVCF STARD3 TK2 PLCG1 PPP1R16A EXOSC2
CLMB ETV2 PLPP2 MED24 KCTD17 CDCA2 MAPRE3 SDHAF1 CALB2 COA3 CASKIN2 IMPDH1 UBOX5 EIF4A3 DIPK1B CPA4 DYNLRB1 POLR2L LARP6 UAP1L1 SULT1A4 ARRDC1 MICALL2 TMEM248 TCF25
C6orf89 GKN1 TBC1D17 DNPEP ALDH3B1 SLC39A13 XPO6 NFATC3 SRRM5 GPAA1 SHROOM1 JUND FBXO42 SYNGR2 WTIP NRM EEF1AKMT4 NME6 MVB12A PCOLCE PES1 A1BG SEMA3B PYCR3 PKN3
SIRPA LYPD1 MYH9 SAMM50 NECAB3 SLC48A1 NSD1 CPSF4 SETDB1 MAP2K5 LSM14B MCAT ETFB CLPTM1 DOCK6 PMF1-BGLAP DGAT1 OPLAH HSD11B1L MAB21L4 ZNF7 RPL8 MRPL44 HDAC7 CLPP
FOLR2 JPT2 VAV2 UBL7 CCDC134 SERTAD3 ASXL1 KRT17 MRPL41 CHPF DNTTIP1 CABLES2 KLHL36 PPIL2 CPT2 TAOK2 ENO2 WDR24 AP1B1 CORO1B RAB40C SCD HSD17B4 NISCH ANKRD2
ETHE1 HAUS8 TBC1D7 SF3B5 CAVIN1 LENG1 CCNL2 IRF3 TOM1L2 CD70 MICU1 NTPCR NHP2 SH3PXD2A APLP1 RNASE3 VPS37D NDUFV3 ZFYVE26 NPDC1 TMEM53 ZDHHC4 CRIP2 SCMH1 SCRN2
KRT8 MANEAL GTF3C1 MDFI TRAPPC12 PRRC2B TRIP10 YIF1B PLK3 SLC22A17 SFTPA2 RELA LZTS2 PEX14 GALNT17 ZNHIT2 DHX57 POMZP3 MLF2 MMP24 TOE1 WWOX COL16A1 TCEAL2 PRPF6
LRFN3 SNRNP70 FANCE COL18A1 UPF1 ZFYVE19 EXO5 PELP1 TOP1MT TRIM58 GADD45GIP1 AMOTL1 IL17RA CLTA IRF2BPL NFRKB NELFCD TNNI3 MFAP1 CCDC22 SERBP1 PACSIN2 ANKRD52 FLNA HOOK2
TIGD5 ZNF276 MLLT6 ENTPD6 ACOT2 ZNF446 SIPA1L1 MRPS18A TMEM150A CHST6 PKN1 ZFHX3 FIBCD1 POLR1D MISP TBCB SFI1 ZNF768 PGP ABCF1 RTKN DHODH FAM47E-STBD1 TSPAN4 ALDH16A1
RPN1 OPA3 EEFSEC DHRS4 IRGQ SELENOM GAS6 NSUN4 TRIM16 ERG28 RABEP2 TERF2 TMEM91 SHARPIN LGALS3BP RARRES2 P3H3 AGAP3 FAM219B NDN POLR2D CHURC1-FNTB UBE2R2 MAST3 OVCA2
TEX264 IL31RA EPHX1 NRF1 COMTD1 AK5 TIMM13 GLI3 PIAS1 IFI27L1 GLYCTK DRG2 LDLRAP1 TMEM54 ARF3 ZFYVE27 GNPTAB ITPA SURF6 RBM6 PDGFC SPOUT1 RHOT2 ATP6V0D1 AOPEP
BABAM2 TADA3 DIS3L2 GPX3 TP53I3 DEGS1 DDRGK1 KLHDC8B NT5C2 HGS SGSM2 HSDL1 MRPL10 NOP16 INKA2 IWS1 MGRN1 RING1 SHISA5 SLC25A19 VRK3 E2F1 PARD6G PSMG4 ASTN2
CACFD1 NMT2 ATN1 SUPT6H PLCB3 NUDT16 SF3A1 PIK3IP1 MRPS26 TRRAP FUOM PEX39 TBC1D10B TSPAN31 SSH1 NFKBIA PPAN-P2RY11 PLIN3 ACTR1B RIN3 CES2 SSH3 NFYC TREX1 AMPD2
FGD1 LINC02762 FAM89B CREB3L4 VAPB GAREM2 ACKR3 JMJD7-PLA2G4B TADA2B ZBTB17 PXMP4 MEX3A BLVRB CEP89 MYPOP BUB1B C1QTNF2 ZNF511 ABCB9 YJU2 RPL18A NELFA AARD ZFP64 CCDC9B
UBALD2 PODNL1 LRCH4 AIFM2 CENPO AEBP1 OPTN MRPL43 VPS35L CCDC71 WDR73 SPATS2 TARS2 GATB PER1 CRABP2 MECP2 PLXNB1 DOHH TUSC2 SELENON IFRD2 KDM4B L1CAM GGTLC2
ARHGEF10L CENPA SETD1A ITPKC PMS2 VPS45 PRAME TBC1D2 IAH1 KCTD15 RRP12 NAGA NUDT2 HMG20B EVI5L MMP2 GGA3 TRAPPC3 MRPL57 PANK4 TMPRSS5 NSFL1C SLC25A29 OTUB1 ZNF467
FBXO11 PKMYT1 IFT22 ATP6V0C RIMS4 DGCR2 CCNQ TMED9 FBXO25 AAMP WNT11 GID8 SCHIP1 RNPEP CNFN NECTIN4 ARHGEF7 NONO HEXD BRD3 CLSTN1 SLC35C1 CBX1 DNAJC8 BAIAP2L1
C16orf95 NOTCH3 TBL3 UBAP1 RNF41 TMEM120A SPPL3 QPRT KRT14 ZBED1 TSC22D4 ATPAF2 MGAT4B GTF3C2 SMUG1 LMTK1 DUS1L ARHGAP10 TMEM186 CCHCR1 PIGT GRHPR CDC42EP2 LRIG1 NCBP3
GINS2 LPCAT3 PUF60 PNPLA6 CTSH FOXJ2 DLGAP4 CASP3 APBB1 VAC14 MOB3A LACTB CRYBG2 COQ8B RFC2 TMEM161A SYNGR3 PHKG2 GNAZ UNK ZNF707 DTD1 NMT1 ZFYVE1 AIFM1
EIF2AK2 EPN2 PARK7 MSRB3 FXYD6-FXYD2 NSMCE1 PPP1R12C DNPH1 RASGRP2 EPHB2 MAVS RTF1 SLC25A37 DBN1 PDLIM7 ACADS TOP3B ZNF316 PLD2 LAYN ARL16 DENND4C SEPHS2 ELAVL1 EZHIP
AMDHD2 DNAJB12 ARHGEF19 DHRS4L2 HOXB13 MTMR14 KIAA1671 NCAPH COBL MYL9 SLC38A10 RNF25 ZNF544 CDS2 NACC2 PTPRA ATP5F1D PPCDC EXOSC7 TRAIP BIN1 PLXNA1 TPI1 TBCC WIPI2
ELFN1 CCAR2 DCTN3 TMEM179B ACVR1B FARP2 SLC25A15 MED11 POLR1E SLC2A8 ZFYVE21 ANKRD13B GPR39 SDHAF2 NXN CATSPERH XRCC1 SWI5 LRRC75B SLC27A1 NDUFS8 SIRT3 CCND1 ATXN7L2 HOMER2
PROSER2 TPRN PLOD1 TP53INP2 RRBP1 TRABD KRI1 IFNGR2 CTU2 MOB3C CHKB ITPKA ST6GALNAC5 WDR81 ACOT1 ITM2C RAB43 TMEM203 INTS10 DNAJC14 TRIOBP ARFGAP1 ZNF599 RPLP0 PHAX
TRIM32 ZBTB22 RABGGTA TIMM10B TBC1D24 ACTR5 KLHDC4 LMBR1 HSD17B14 DENR TIMM50 TBC1D14 RNF169 ZNF174 RAB11FIP5 ZNF598 ESS2 RBM12 MRPS10 CDKN2C SDF4 C6orf136 CCDC93 AKAP8L DNM1L
TMEM219 SHPK EPHB6 NUDT14 TMSB4X C6orf47 SLC35B2 TGFBR3L DCTD SNTA1 SAP130 STAB1 NCAPD2 AP2A1 PJA1 UBB TCEA2 PRPF40B SLC2A1 NECAP2 FOXK2 MOCS3 NLE1 CCDC107 SPECC1L
CARD19 PSMF1 S100A2 RNF8 CDK5RAP3 RETREG3 KCNN4 KCNC4 MIMS2 METTL16 METTL8 SNX12 CPTP SRD5A1 ZSWIM1 ASAH1 ZNF3 SERPINB1 IGSF9 ZNF384 TCF19 RBL1 HDAC1 ORAI1 DGKD
ALKBH4 C20orf96 CCT3 ACO2 RNF24 WDR62 SACK1H KSR1 B9D2 HTR1D THOC5 CDK5R2 CX3CL1 CDCA8 PARVB PHF12 ANXA6 MICA SDR39U1 INPP5K PEX26 NIPA1 RALY NOVA2 CACNB1
CLIP3 APOLD1 TMEM8B ADORA2A SNF8 ANKRD9 DFFA KIF7 ZFP36L2 DDX49 SLC26A6 GPKOW PRC1 TCF7L1 MAP3K4 DCLRE1B TMEM121 NIN FNDC4 CDPF1 RAB32 PPP1R7 CALM3 JADE1 DNAAF5
RITA1 NAB2 ARAF PSMD8 MTHFSD FAM114A1 PHC2 UBE2J1 PRELID3A GNL1 LRRC41 RNF145 TMEM143 BRK1 SIX5 SHF ZDHHC5 RRP8 GALNS TOMM22 PRDX2 SUGP2 ZXDB LRRC8A SUPT16H
KIF4A TRIM38 NDEL1 TINF2 PGRMC2 ZFAND2B KIF20B RABIF PPP4R3A PXMP2 PPP1R35 EDARADD PYM1 NPW PALM MRPL23 CDC16 MRPS9 ACYP2 FAM171A2 PPM1J PRR5L TLK2 ZFP41 ZNF232
SCAP PSMB8 MFGE8 MTMR3 SPACA9 KCNIP3 FBXO44 NFKBIE SNRNP25 HEATR6 HGSNAT GTPBP2 TMEM223 DDX23 PLEKHM2 SPTLC2 LMCD1 SNRNP200 RNF121 CROCC TRUB2 ACAD9 TUBGCP5 APBA3 KATNB1
GPANK1 PTPN4 TSEN34 SLC25A28 TM9SF4 PRMT2 ZNF787 TOR2A TP53INP1 CLK3 ABCF2 ITFG2 SEPHS1 KPNA1 TTPAL FIZ1 GPR137 SPIRE2 TAF8 YEATS2 RASSF4 SAMD11 SLC10A3 RRAS FSTL3
DEDD FLYWCH1 ABHD2 MARVELD1 DLST PPM1D CHFR FAM171A1 SBK1 PCGF2 CDCA5 GTF3C4 FBXW7 DENND10 STXBP6 OSBP PHETA2 DCTN1 ZNF775 MRC2 CTSD TANC2 TMEM234 FLYWCH2 TBC1D22A
LIMD1 PHLDA1 RNASEK BOLA1 NAT10 DMAP1 MMP14 EGFL8 BRCA1 AP4M1 FBXO2 ARPC1B MARK4 BAX E2F2 ZNF529 TMEM254 RBM28 GOSR2 KHDC1 CASK ANAPC7 ARRB1 SFSWAP KLF16
AFMID CDC25B DOK4 ORMDL3 NADK ANKRD13D SUPT5H PIGU AP1G2 SEPTIN5 DNASE2 SLC2A10 VASN ACSF2 PRICKLE1 BAG6 DGAT2 PRRX2 MMS19 TRIM25 ZNF592 UBIAD1 FAHD2A GP6 KCNH3
MSLN CXCL14 C1QTNF12 PRR11 OTUD3 ANKHD1-EIF4EBP3 PGM1 GNB1 REX1BD DDX28 SGCA SPIN3 WDR70 NEURL1B UBE2M PIMREG MFSD2A ARHGEF11 PLA2G15 GPR161 DHPS RNF166 STAU2 ATP5F1A FAM43B
FOXRED2 CSE1L TOMM40 SCAMP2 PITX1 HILPDA MCRIP1 TMEM208 CRELD1 MON1A DOLPP1 TFIP11 RPS6KB2 RUNX1 USP40 ZNF74 N4BP1 RSPRY1 RGS3 ITGB4 LRRC47 ANKRD54 NRTN DDX51 TBC1D2B
WDTC1 CHRAC1 C11orf24 LSR RCCD1 SMAD6 TCEAL6 ZMAT5 LRRFIP2 UBXN6 TONSL IKBKB MIIP TSPAN10 LAMP1 SEC22A WNT5B COQ8A SMARCD3 FARP1 RPL28 BORCS5 PMEPA1 ABHD12 ZNF691
CAMK1D DENND5A ULK1 NGEF TCP11L1 MAD2L2 FJX1 TNS1 PTCD3 CIRBP ARMC6 CDC20 LRRC57 GLIPR2 LAPTM4B RUFY1 MMD IFT43 GRK6 CTC1 C1QTNF6 B4GALT1 GPS2 SDC4 CPNE2
HYLS1 GXYLT2 AXIN1 CDK16 HTRA2 GTPBP3 PPM1F MAP4 FAM234A PLAGL2 ACOT7 CYFIP2 BAD EHD3 EIF2B5 TROAP TPST2 MRPL16 RAP1GAP2 PPP5C NPAS1 CDK5 DUSP15 STK10 CDIPT
DCAF11 ZNF213 TCTN2 C1RL IQSEC1 RHOC TM9SF1 SLC44A2 POMT1 ALKBH2 BRD8 AARS2 LFNG ULK4 WDR7 POU2F1 RPUSD1 PARD6A MAPKAP1 CDK18 UNC5B CHMP4B PRSS2 ADCK2 BLACAT1
CLCN7 SNPH C19orf73 CNOT3 DDTL UCN PFKFB4 ANKS6 TAOK1 ARL4D C1orf53 BTRC TAF15 PPP2R2C RETREG2 WDR76 TTC9C MAPK8IP3 OGDHL BCAS3 KPTN NME4 CDK10 CORO2A ASAP3
ATF6 PBDC1 ABHD14A-ACY1 KIAA0232 PCDHB5 MUL1 PCYT1A CTIF SMAD4 PNMA6A ADA HOXD11 PGAM4 GTF2F1 MOCS1 HAUS4 SLC68A1 DIPK1A TMEM140 ARPC4-TTLL3 ANG CEP104 SOS1 SPSB1 PFKM
NDUFA2 DHRS13 TAC4 LIN37 DYNC1I2 COX5B STK16 SLC35E2B PIEZO1 ALKBH3 MCM6 EFNA3 SHB ARFGAP3 MPV17L2 MACF1 DNMT1 EMC6 ANKS1A ADAM15 BORCS8 NOL12 PPT2 PRPF3 QSER1
MYORG CTTNBP2NL ALDH1L1 SLC29A2 CUL9 DDX27 RPL13A SYNJ2 CHRD GIPC1 PATZ1 CIAPIN1 AK8 B9D1 STK38 C19orf33 LLPH PWP2 FGF11 TMED4 WDR74 ABLIM3 MINDY4 ATP6V1F LZTS1
PRXL2B GFOD2 ZNF500 KMT5C METAP1 ILF3 POLR3D WBP1L COASY ZNF747 FAM91A1 C6orf15 CENPT HP1BP3 C1QL1 PDE2A DCUN1D3 BMPR2 MPPE1 EIF4ENIF1 CLTCL1 ACBD6 KIF26A LONP1 C9orf85
TRIM68 FAM193A GNB5 WDR45 DYRK4 ALPP PDGFB TBCCD1 NOMO2 CTSF MRNIP SLC25A12 XPC WWP2 RPAP1 DCAF7 MBOAT7 CSNK2A2 AXIN2 PHYKPL MAPK1IP1L MED27 ATG4D SMARCD1 NRBP1
ARRB2 IER3 URB1 BIRC7 WDR48 ARF6 SPEGNB GCC1 PCNX3 SMCO4 ATXN1L SORT1 TRAFD1 SNAPC4 PSEN2 PLEKHA5 NDE1 ZC3H10 TOR1AIP2 AURKA SSBP4 TIA1 TOMM40L TSPAN9 MRGBP
EIF2S3 ABHD6 ZER1 MAPK8IP1 ANAPC2 YBX2 TTC7A OS9 CBY1 ZNF688 MAPKAPK3 LPCAT4 PSPH HSH2D STX5 CCDC3 PIGQ NOP53 CSPG4 METTL22 PIP5K1C RNF5 ZBTB24 TTC8 TNRC6B
CRY2 SERTAD1 STX1A RHNO1 KCNH2 UBTD1 MROH1 OXA1L NCAPG DPM3 CEP131 RCOR1 FBH1 ERGIC1 CNPPD1 ANKRD39 MPP2 ANO10 KRT80 SERGEF STRA6 SH3BP4 NOTCH2NLB EEF2KMT SCNN1D
TRIAP1 SLC38A3 RAB36 LEMD2 RIPK1 SUGP1 FAM168A CNNM2 MAMSTR ACAA1 SLC7A6OS PQBP1 RUSC1 NIBAN2 BSG EIF2AK4 CDHR1 MED28 DUS3L TSPAN33 VMA12 MAP3K6 RPL10L INCENP BCKDHA
RRP15 SNX21 COMMD2 GPR153 EFHD2 MYH14 TRIM56 FNDC10 TOMM34 TRAPPC9 WBP1 DDX6 DCTN6 SHMT1 MZT2A ARHGAP1 ATAD3B HLA-F MED19 ZNF133 LAMTOR1 SLC2A11 NCOA1 FRS3 SC5D
DECR2 DYNC1H1 SH2B2 CTTN SLC1A4 SLC12A8 EFNB1 PDCD11 ERC1 SURF4 TICRR DTX4 SPTBN5 TMEM134 FZD5 NDUFA7 RPEL1 LCOR CALHM2 GMEB1 SLC35F6 NCLN ZBTB7A NYNRIN FBXO31
FDFT1 TUSC1 PCBP1 C14orf119 YPEL5 KIAA0930 IFI30 GNL3L CCDC85C PGM5 TNS3 CABIN1 NAA10 TAF11 SH2B1 ZNF689 EID2B PRKCD SLC25A38 FANCG TRAF6 RGCC SMIM1 DOLK REXO5
EML3 CHST14 SWSAP1 AMER1 COMMD7 PHF21A CDC42EP5 NOL3 MRPL38 TMEM151A ENDOV SH3D19 P4HTM D2HGDH FDX2 PRTFDC1 NUF2 RIMS3 DAB2IP GUCY1A2 DTX1 SLC75A1 GLMP PCK2 SREBF2
DLEC1 NLGN2 HS1BP3 SLX1B ZMYM3 RALGAPA2 FASTKD5 NAA38 ZNF239 NADK2 ZNF71 SLC46A1 RHOBTB1 ABCD1 VSIG10 PIGC ZNF771 EIF3CL PIAS4 MAGIX CDYL COL12A1 MDFIC KCNK1 SART1
MMP23B DHX8 ARPP19 ZNF784 IQCE BIN3 RIOX1 MRPL37 PLPP4 TANGO6 MIA3 SMTN KRT18 LIMS1 MTURN GLI2 ZNRD2 WIPF1 COQ5 EGFL7 TANGO2 PARVG ACOT4 PSORS1C1 SURF1
BUD13 ZRANB1 SLC25A35 C9orf78 PNKD CSTB XPO5 SARS2 EME2 SEMA4C WDR55 RAD54L2 MZF1 CTCF SNRNP35 ZNF311 C1orf50 ADAMTS15 AAK1 NT5M POLGARF ATP6V0E2 BCL9 PWWP3A RSBN1L
ZDHHC8 ALDOC SNX18 SBF1 NOXA1 NOP2 ENC1 PRR14L ASPHD2 RNF214 DHRS1 PDRG1 NEFL UPF3A EXOG SENP1 ZNF710 NCOA5 STAM VAMP2 NUAK1 ZNF671 SOCS3 LSMEM2 NPHP3
CHCHD1 VOPP1 DOK7 IQSEC2 TTLL1 INCA1 TMEM200C VPS25 ACSS2 KREMEN2 APBB2 BRF1 TAPBPL RRAGA NEDD8 NEIL1 PARD3 HMBS DIRAS1 ADD3 ITPK1 PFKL CCNB2 TSPYL5 GRAMD4
C19orf44 DNAJC30 MLXIPL PCCB ZNF346 TMEM38A IGFBP5 CDK12 PRX ZYX SAP30L NOTCH2NLC CNTRL PRICKLE3 PDGFRL SCAF1 FKRP SH3TC1 MCM4 TRIM21 ZNF627 TUBG2 UBE2O SHC2 SYT3
POLR3A PPP2R2D ANKRD40 NASP SEMA4F LYPLA2 PBX1 MYH10 UMAD1 CYB561A3 TOP3A ELK4 MTUS1 ZNF335 MRPS5 AMIGO1 ZSCAN9 NFE2L1 FZD1 AKIP1 ZNF282 JRK SLC35B4 KLHL9 POLR2J3
TICAM1 LRRN2 LRSAM1 USP7 DUSP8 VPS9D1 RBM8A DYSF SNCG RBM4B ABCC1 TCF7L2 NFS1 RNF149 HNRNPUL2 COX14 PI4KA DPYSL3 TTI1 DYNC1LI2 ZNF561 WDR3

Gene set: AC-84-QG99_1uM
Dose=1uM (Novartis)
